Organism: Homo sapiens
Source: Enrichr library LINCS L1000 Chem Pert
Set type: genes differentially expressed after treatment with a drug or compound
Resource: https://clue.io/

Up-regulated or higher (72):
ACOT7, ACTL7A, ADAM23, AGA, AIRIM, ALG12, ALX3, AMACR, APOE, AQP1, ARHGAP19, ARHGAP22, ARIH1, ASB6, ASF1B, ASMTL, ATF5, ATP6V0C, ATRAID, ATXN2L, AVIL, B4GALNT1, BAX, CA4, CCDC144A,
CCR9, CENPS, CEP76, CFH, CHI3L1, CLDN7, CLN8, CNOT1, CPD, DGCR8, DPT, EIF2B3, FAM149B1, FAM153A, FGFR2, GALNT3, GART, GGT1, GGTLC1, GOLGA3, GTPBP8, H3C11, HCN2, HDAC6, HEATR1,
HLA-DMA, HLF, HTR3A, IPPK, KCNJ3, LINC01565, LMO4, NALF1, OGT, PAGR1, PLS1, PTK2B, PTPRF, QPCTL, RUVBL1, SLC14A2, SOX4, STK10, TIMP3, UBE2C, ZNF814, ZNF816

Down-regulated or lower (37):
- CCDC59 (coiled-coil domain containing 59)
- TP53BP1 (tumor protein p53 binding protein 1)
- ABCE1 (ATP binding cassette subfamily E member 1)
- XBP1 (X-box binding protein 1)
- CASQ2 (calsequestrin 2)
- GULP1 (GULP PTB domain containing engulfment adaptor 1)
- PPIL2 (peptidylprolyl isomerase like 2)
- GRM1 (glutamate metabotropic receptor 1)
- CCDC92 (coiled-coil domain containing 92)
- ASIC2 (acid sensing ion channel subunit 2)
- CHML (CHM like Rab escort protein)
- CCNC (cyclin C)
- GRM5 (glutamate metabotropic receptor 5)
- COPZ2 (coat protein complex I subunit zeta 2)
- CXXC1 (CXXC finger protein 1)
- PRCP (prolylcarboxypeptidase)
- CTDP1 (CTD phosphatase 1)
- AKT1 (AKT serine/threonine kinase 1)
- C11orf71 (chromosome 11 open reading frame 71)
- CUL9 (cullin 9)
- COX7A2 (cytochrome c oxidase subunit 7A2)
- AP3S2 (adaptor related protein complex 3 subunit sigma 2)
- BCLAF1 (BCL2 associated transcription factor 1)
- OXCT1 (3-oxoacid CoA-transferase 1)
- CDKN2D (cyclin dependent kinase inhibitor 2D)
- NOTCH1 (notch receptor 1)
- ADAMTS7 (ADAM metallopeptidase with thrombospondin type 1 motif 7)
- YRDC (yrdC N6-threonylcarbamoyltransferase domain containing)
- CTDSP1 (CTD small phosphatase 1)
- ADAM18 (ADAM metallopeptidase domain 18)
- ELOC (elongin C)
- GMNN (geminin DNA replication inhibitor)
- MAPK13 (mitogen-activated protein kinase 13)
- COX7C (cytochrome c oxidase subunit 7C)
- PPIA (peptidylprolyl isomerase A)
- STAT5B (signal transducer and activator of transcription 5B)
- P2RY2 (purinergic receptor P2Y2)

Gene list: CPC006 HA1E 24H-ci 976-80.0
